AZD-8055_Panc 03.27
Homo sapiens, Harmonizome dataset Tahoe Therapeutics Tahoe 100M Perturbation Atlas

AZD-8055 perturbation in Panc 03.27 cell line (Tahoe Therapeutics)

Set type: drug perturbation
Association: gene-drug perturbation associations by differential expression of gene following drug perturbation
Measurement: gene expression by RNA-seq

Increased expression (100):
- ACTG1 (actin gamma 1)
- ITGA2 (integrin subunit alpha 2)
- LMO7 (LIM domain 7)
- SQSTM1 (sequestosome 1)
- TPT1 (tumor protein, translationally-controlled 1)
- GOLGB1 (golgin B1)
- ARHGEF28 (Rho guanine nucleotide exchange factor 28)
- GULP1 (GULP PTB domain containing engulfment adaptor 1)
- SVIL (supervillin)
- INTS6 (integrator complex subunit 6)
- SYNE2 (spectrin repeat containing nuclear envelope protein 2)
- EGFR (epidermal growth factor receptor)
- FMNL2 (formin like 2)
- HIVEP2 (HIVEP zinc finger 2)
- ZSWIM6 (zinc finger SWIM-type containing 6)
- EIF1 (eukaryotic translation initiation factor 1)
- RAB11FIP1 (RAB11 family interacting protein 1)
- AGAP1 (ArfGAP with GTPase domain, ankyrin repeat and PH domain 1)
- IGF2BP2 (insulin like growth factor 2 mRNA binding protein 2)
- TJP1 (tight junction protein 1)
- SYT14 (synaptotagmin 14)
- RPS8 (ribosomal protein S8)
- SMAD3 (SMAD family member 3)
- MYO5B (myosin VB)
- FAM107B (family with sequence similarity 107 member B)
- DSPP (dentin sialophosphoprotein)
- MYO6 (myosin VI)
- SOX4 (SRY-box transcription factor 4)
- PDLIM5 (PDZ and LIM domain 5)
- RACK1 (receptor for activated C kinase 1)
- CLDN1 (claudin 1)
- HSP90AB1 (heat shock protein 90 alpha family class B member 1)
- LAMB3 (laminin subunit beta 3)
- ABTB2 (ankyrin repeat and BTB domain containing 2)
- BACE2 (beta-secretase 2)
- KLF6 (KLF transcription factor 6)
- IFIT3 (interferon induced protein with tetratricopeptide repeats 3)
- KRT17 (keratin 17)
- PATJ (PATJ crumbs cell polarity complex component)
- N4BP2L2 (NEDD4 binding protein 2 like 2)
- HSP90AA1 (heat shock protein 90 alpha family class A member 1)
- INPP4B (inositol polyphosphate-4-phosphatase type II B)
- MACF1 (microtubule actin crosslinking factor 1)
- THSD4 (thrombospondin type 1 domain containing 4)
- HDAC9 (histone deacetylase 9)
- RPL12 (ribosomal protein L12)
- AKAP13 (A-kinase anchoring protein 13)
- ADAMTS9 (ADAM metallopeptidase with thrombospondin type 1 motif 9)
- KYNU (kynureninase)
- SAMD4A (sterile alpha motif domain containing 4A)
- IMMP2L (inner mitochondrial membrane peptidase subunit 2)
- ZBTB20 (zinc finger and BTB domain containing 20)
- RAB7A (RAB7A, member RAS oncogene family)
- ARHGAP5 (Rho GTPase activating protein 5)
- ITGB8 (integrin subunit beta 8)
- SPTAN1 (spectrin alpha, non-erythrocytic 1)
- RPS6 (ribosomal protein S6)
- RPS2 (ribosomal protein S2)
- JAK1 (Janus kinase 1)
- LPP (LIM domain containing preferred translocation partner in lipoma)
- RPS3 (ribosomal protein S3)
- BACH2 (BACH transcriptional regulator 2)
- HSPA8 (heat shock protein family A (Hsp70) member 8)
- DNAJA1 (DnaJ heat shock protein family (Hsp40) member A1)
- MYO1E (myosin IE)
- ZHX2 (zinc fingers and homeoboxes 2)
- HERC4 (HECT and RLD domain containing E3 ubiquitin protein ligase 4)
- SOD2 (superoxide dismutase 2)
- ARHGEF3 (Rho guanine nucleotide exchange factor 3)
- DSG2 (desmoglein 2)
- ITGBL1 (integrin subunit beta like 1)
- EIF4A2 (eukaryotic translation initiation factor 4A2)
- HLA-E (major histocompatibility complex, class I, E)
- MACC1 (MET transcriptional regulator MACC1)
- RPS12 (ribosomal protein S12)
- ABHD3 (abhydrolase domain containing 3, phospholipase)
- FTH1 (ferritin heavy chain 1)
- H2AC6 (H2A clustered histone 6)
- NPM1 (nucleophosmin 1)
- ZNF644 (zinc finger protein 644)
- BTBD9 (BTB domain containing 9)
- TLE4 (TLE family member 4, transcriptional corepressor)
- RICTOR (RPTOR independent companion of MTOR complex 2)
- ATF3 (activating transcription factor 3)
- NAV2 (neuron navigator 2)
- RPL10A (ribosomal protein L10a)
- DST (dystonin)
- SNX9 (sorting nexin 9)
- KLHL24 (kelch like family member 24)
- LAMC2 (laminin subunit gamma 2)
- HNRNPC (heterogeneous nuclear ribonucleoprotein C)
- BCAS3 (BCAS3 microtubule associated cell migration factor)
- RPS25 (ribosomal protein S25)
- DDX5 (DEAD-box helicase 5)
- CNKSR3 (CNKSR family member 3)
- RPL26 (ribosomal protein L26)
- EEF2 (eukaryotic translation elongation factor 2)
- IFIT2 (interferon induced protein with tetratricopeptide repeats 2)
- PPARD (peroxisome proliferator activated receptor delta)
- SLCO3A1 (solute carrier organic anion transporter family member 3A1)

Decreased expression (100):
GAPDH, GPRC5A, LAMA4, HSP90B1, MKI67, TOP2A, DLG1, ANLN, SMC4, TSC22D2, TGM2, ITGB1, TMSB10, HIF1A, PTMA, RTN4, ASPH, PLAT, NAMPT, HSPA5, DIAPH3, NRIP1, FOSL1, NUCKS1, KRT19,
PGK1, GOLGA4, RBM25, OSBPL3, FLNB, ARHGAP26, S100A6, ECT2, CALR, XPO1, TMEM123, PDIA3, ARHGAP29, TOP1, TXNRD1, NFIB, HIVEP3, ITGA6, CD2AP, S100A10, EHF, UBA6, PKM, CENPF, YWHAZ,
F3, FCHSD2, ANXA2, SREK1, TFG, P4HA1, SMURF2, ZNF148, ADAM9, KRT8, ACTN4, DDIT4, ERO1A, MT2A, ATP13A3, CMTM7, KRT18, LY6E, MIS18BP1, EPS8, NDRG1, DLC1, EZR, WWC1, IGFBP3,
LDHA, SYNGAP1, EGR1, KPNB1, EREG, AFAP1, DPYD, OSMR, DCBLD2, RNF145, STRN3, ZDHHC20, LIMA1, WARS1, CTNND1, TNIK, BIRC3, PTBP3, TM9SF3, LOC112694756, CKAP5, GSK3B, FAR1, PSME4, ACSL3
